Organism: Homo sapiens
Source: Enrichr library L1000 Kinase and GPCR Perturbations
Set type: genes differentially expressed after knockdown, knockout, mutation or overexpression of the named gene
Resource: https://clue.io/

Up-regulated or higher (300):
ACKR2, ADAM20, ADAM5, ADAMTS13, ADAMTS6, ADTRP, AGAP2, AKAP4, ARHGEF15, ARL15, ARMCX4, ASB8, ASCL3, ATG12, ATXN8OS, AVPR1B, AVPR2, BCAP29, BCL2, BRME1, BTN2A3P, BTRC, C19orf73, C5AR2, CA5B,
CA7, CAMK2A, CARD14, CBL, CCDC177, CCDC30, CCKAR, CCZ1, CD209, CDK2, CDK3, CEP41, CETN1, CFAP74, CHD5, CHRM5, CHRND, CHRNE, CLDN17, CLEC4M, CNNM2, CNR2, CNTN2, COPS2, CREB3L1,
CRHR1, CRHR2, CRKL, CRYGD, CYP2D6, CYP2U1, DESI1, DGCR2, DGKB, DIAPH2-AS1, DLG2, DLGAP2, DLK2, DNAH2, DNAH9, DNAJA4, DNAJC4, DRICH1, DSCR4, DTX3, EFCAB6, ELK4, ELL, EMX1, EPM2A,
ERCC4, ERP44, ESS2, EXOSC2, FANCE, FGF6, FGFR2, FOXI1, FOXP3, FRMD1, FRMD8, G6PC2, GABRA4, GADD45A, GALR1, GCNT4, GHR, GIT2, GLE1, GLI2, GLP1R, GNB1L, GPR137, GPR45, GPR75,
GRIN2A, GRIN2B, GRM3, GRM5, GRM6, GRM7, GSTT4, GUCY1A2, H3C6, HCG4B, HCN4, HECW1, HFE, HLA-DRB6, HNRNPK, HOXA3, HRK, HSD17B6, HSD3B2, HTR1B, HYDIN, IFNA4, IKZF4, IL18BP, IL5RA,
INE1, IQCK, KATNIP, KCNA1, KCNA10, KCNA4, KCNB2, KCNC3, KCNJ14, KCNJ5, KCNJ6, KCNMB2, KIAA0319, KIAA1614, KLHL35, KRAS, KRT37, KRT83, LCOR, LGI2, LINC01558, LOC100130331, LOC100288594, LPAR4, LRRN2,
LRRTM4, LUZP4, LYZL6, MAGEL2, MAGIX, MAP1A, MAPK11, MAPK8, MARK2, MC2R, MC5R, MED31, MEF2C, MKRN3, MN1, MPPED1, MSL3, MT4, MTFR1, MTHFSD, MZF1, NAA40, NCK1, NCR2, NENF,
NHERF4, NHLH1, NIPAL2, NMBR, NMT1, NOX3, NPY6RP, NTF3, NXPH4, NYX, ODAD2, OR1F2P, OR52A1, OR7C1, OR7C2, OR7E19P, OSBPL7, PACC1, PCDHGA1, PDGFB, PEX5L, PFKFB2, PHC3, PHF24, PI4K2A,
PIK3C3, PKD1L1-AS1, PKD2L1, PKNOX1, PLAAT2, PMS2P4, PPFIA2, PPIL2, PPP5C, PRDM10, PRICKLE3, PRO2964, PRSS53, PRY, PSMD5, PTK2B, QRICH1, RAD51, RASGRF1, RFPL3, RFX1, RHO, RING1, RNASEL, RPH3A,
RPS6KA6, RPUSD2, RRH, RRN3P1, RSPH6A, SCAND2P, SCN3B, SGCD, SIK2, SIPA1L3, SIRT5, SLC1A3, SLC30A3, SLC4A5, SMNDC1, SNCA, SPACA9, SPAM1, SPDEF, SRGAP3, SRSF8, ST20, STX2, SYCP1, SYN2,
SYP, TAAR3P, TAF1, TAF11, TAF4B, TAF6L, TBCCD1, TBR1, TBX10, TBX5, TBX6, TBXA2R, TEX13A, TEX14, THRA, TIAM1, TIAM2, TIMM50, TLE5, TMEM267, TMLHE, TNFSF18, TNNI3K, TP63, TPMT,
TRAF3IP2, TSC22D3, TTC21B, TUBA8, UBE3A, ULBP1, VDR, VPS33A, WDR41, WNT10B, WNT8B, WRNIP1, YWHAH-AS1, ZC3H7B, ZFHX2, ZFR2, ZNF154, ZNF221, ZNF235, ZNF384, ZNF550, ZNF695, ZNF79, ZNF816, ZSCAN32

Down-regulated or lower (300):
TRPC4AP H4C13 NIN TCOF1 KIFBP INTS15 RPL32 ETFB FRS3 RFPL1 CABP2 TRIP10 SLC4A1AP EML3 C6orf47 ZNF234 BUB1 PUF60 POU3F3 JAK3 BRD7 PFN1 SLC25A4 ATP6V0B PTDSS2
IGH MDFI PSME1 CEP131 HNRNPUL2 H2BC11 LHX5 RPS18 ELOA2 RPS3A DNPEP CTTN CLASP1 SCNN1D FAAP100 RPSA COPB2 TRAPPC11 SNRNP200 SRPX2 GTF2IRD1 MLL4 BTC NCAPG2 PBRM1
TMEM121 OPRM1 FTL MIR622 AGFG1 PLP2 SHH CD58 POFUT1 DDX23 TAOK2 KCNC2 PTPN12 APBB1 SCLY GRM8 NPHP1 ANAPC1 SLC35F6 DENND4C NRG2 OPRD1 HTR7P1 KIF24 OR10C1
DLX6 ABCB8 CTNNBL1 COX11 FIRRM NDST2 OR2J2 ZDHHC4 BLVRA SLC22A3 TMEM186 SLC2A11 QPCTL FUT8 S100A13 DYM NUP205 LTB4R PLCG1 MAP3K4 NUMB ASAP1-IT1 SSX5 RPS13 ZNF142
STMN1 HCN2 NCOR1 APC2 STK25 PRKAA2 LGSN PACS2 TWF2 RABIF MLH3 GDF11 NDUFA2 RRBP1 SIX5 RPL41 CDY1 RGS12 STK38 POU3F1 WAPL UBE3C FOXD3 HIF1A SCTR
ZNF358 SLC12A4 ADAMTSL2 EFNA2 PADI4 COL4A3 EIF4E2 MAP2K5 LCAT TTLL3 RPLP0 LAMB2 KSR1 CES1P1 DCTN1 CCDC144A PIERCE1 HAND2 PEX1 COQ2 RPS27 KNL1 FOXC2 SMARCC1 TMC7
JMJD6 RAD54L2 USP24 ANK1 FASTKD2 BLTP2 HLA-DRB4 EVC CBARP NECTIN2 PCMT1 UGGT1 DUSP3 ARIH2 DRD4 MINDY2 CRBN NECTIN1 YLPM1 ADRA1D PA2G4 BABAM2 PDC TTC4 EDC4
ADRA1B COA1 MINAR1 BTBD7 NOL10 LOC1720 TGFBRAP1 CLTB TNK2 ZNF771 FOXB1 ZFTA KDM4C EEF1A1 PIN1P1 RARS2 PLAGL2 NEUROG3 ACOXL NDC1 VPREB1 BCOR LARS2 RNF8 UCN
STAMBP ANXA7 NRDE2 TOP3A TAF4 ARFIP2 ASXL1 CSTF1 PTGER3 PPARA MGAT5 PSEN2 IDH1 CAPN10 DRD3 UBOX5 ATP13A2 SLC37A4 FBXW4P1 ZBTB5 PATJ RERGL ZPR1P1 MVP UTY
ZSCAN12 LRP8 IMMT TIGD6 DSP PAPOLA ITCH COL4A4 TXLNA RRP1B PYGO1 PES1 PRDM8 ATG9A PRKCA POMT2 ITGB5 RAB11FIP3 UFSP2 L2HGDH TMEM209 PPIA SIGLEC8 SUPT16H PGM5
SLCO5A1 RAE1 PHF20L1 RBMXL2 STAMBPL1 HS3ST3B1 GPR135 NTN3 JPH2 MNAT1 RETREG2 CCDC85B NPY5R ROS1 SRC PDCD2 SEMA3B CLTC FOXL1 RALGAPB SAP130 SP3P HTT LRRC8E LRRC75B
BRSK2 RTEL1 GOSR1 ATG2B FN1 RPS23 OGG1 CEP250 EFCAB11 GLRA1 OR3A2 P3H1 GDF15 TNKS SEMG2 PROS1 RXYLT1 SGPL1 NAGLU RBP3 CNOT9 PSMA7 MTMR8 CORO7 PRKN

Gene set: NR3C1 knockdown 96h HEPG2
